# Nizatidine

Organism: Homo sapiens
Source: Enrichr library LINCS L1000 Chem Pert Consensus Sigs
Set type: genes differentially expressed after treatment with a drug or compound
Resource: https://maayanlab.cloud/sigcom-lincs/#/Download

Up-regulated or higher (249):
BASP1, CST1, SORL1, SPINT2, IDO1, CACNA2D2, CX3CR1, TMEM14A, NEBL, IL1RN, MRPS2, CENPE, ADAM28, CALB1, VSNL1, ZNF423, CD55, PSMF1, TPD52L1, SORD, TFEB, DDX3Y, ARPP19, PBX3, TLR4,
LDHB, CD86, CEP55, ECI2, SFRP4, HMMR, LCP1, DSG3, PMEPA1, NCF2, ANOS1, SPRR2B, RHCG, PLS3, ALDH1A2, MOXD1, LEF1, FOXG1, NME4, QPCT, DSG1, HSPA8, CNPY3, NRCAM, PRRX1,
CCR2, ITGB7, GZMH, GATA3, CRYBG1, IL7, TSPAN8, GSTP1, NCOR2, TARP, MYBL1, SPEN, SLC25A6, MKI67, LPXN, CD1E, SLC47A1, COL4A6, GJA1, HLA-DOB, CUX1, KYNU, LGR5, MRPL23, ALDH3A1,
FBP1, HLA-DMB, ITGA6, ADO, NDNF, CAPN3, COL5A2, KLK2, HLA-DQB1, ANO1, BHLHE41, PLBD1, MNDA, CA12, BCR, P3H2, RTN1, PLK1, LTA4H, KIAA0930, PWP1, AEBP1, SPRR1A, RAB38, CDH1,
RAB25, MALL, STUB1, TRIM68, NTRK2, PGAP2, LPP, CIAO3, EMP2, SPRR1B, ODC1, ACOT7, CDC42EP4, GTSE1, POLR3G, DLD, FMOD, E2F2, COPS2, SFTPB, ZNF185, LCK, S100A12, FABP5, ZHX2,
CCDC88C, CLTB, EIF1AY, AOC1, SFTPD, CTSH, CALML3, SMS, SULT1C2, SLC7A7, DPYSL2, DAPK1, PAK1, NEFH, ATP10D, APOL3, SYT1, ASPM, TNNC1, ARID1A, FOCAD, FIS1, MAL, RNF167, AIM2,
THBS4, HMG20B, FOXM1, TMPRSS11E, PATZ1, MYOF, S100A7, MMP12, STEAP1, ZNF589, MAP7, SH3YL1, TCN1, NME3, CNOT4, PARM1, PSIP1, GUCY1A1, ALCAM, KLK11, IVL, ISOC1, MTR, DLGAP5, TCIM,
TGFBI, HDAC4, PTPRN2, CD9, MGP, IRS1, IL33, CST3, PEX6, ITPR1, KRT6A, BUB1, CHIT1, TFF1, CEACAM5, ZBTB20, NOD2, EXOSC5, CD44, SPOCK1, ATP8A1, KDM5D, MAPK1IP1L, MYBPC1, GFPT2,
RPS4Y1, CADM1, TACSTD2, CST4, BCLAF1, ARHGDIB, NAV2, RNH1, PLEKHA5, IGSF6, CSTA, RNASE6, EFHD2, IRF8, FLI1, CCNF, FYB1, KLK13, WWTR1, MAP3K5, AUTS2, PHB2, RNF43, RRM1, LTF,
ROGDI, NTS, DPYSL3, PTHLH, LY86, HEPH, ALDH2, IDH3B, TPM2, FGR, MCCC2, AXL, FCER2, MSMB, KIF18B, FGL2, COL10A1, C4BPA, SFTPA2, GPRC5A, FERMT1, CDK14, NRN1, FASTKD5

Down-regulated or lower (248):
ACVR1, ADAMTS5, ADH1C, AHR, AKR1C1, AKR1C2, AKR1C3, ANPEP, AQP3, ARMCX3, ARPC5, ASNS, ASS1, ATF3, ATP5ME, ATP6V1C1, B4GALT5, BANP, BCL3, BDH2, BEX1, BHMT2, BID, CA4, CCL20,
CD163, CD36, CD74, CDKN1A, CFB, CHCHD2, CHMP1B, CHMP2A, CHP1, CKB, CLC, CLCA4, CLGN, CNN3, COQ10B, COX6A1, COX6C, COX7B, COXFA4, CP, CPD, CRBN, CSF1, CTSA, CTSB,
CXCL8, CYBRD1, CYCS, CYP51A1, DDIT3, DDIT4, DHCR7, DLK1, DNAJC12, DUSP11, DUSP5, DYNLRB1, EGR1, EIF2S2, EIF5, ERBB3, EXT1, FABP1, FADS1, FAH, FCGBP, FDPS, FTH1, FZD6, G6PD,
GABRE, GDF15, GGH, GLRX, GLUL, GMFG, GNAS, GOLGA8A, GOT1, GPX4, GRAMD2B, GSR, GSTM3, GYG2, HERPUD1, HMGCS1, HMOX1, HSD17B2, HSD17B7, HSPA13, ICAM1, IDI1, IER5, IFI27, IFIT5,
IFITM1, IFITM2, IFRD1, IGF2BP3, IL17RB, IL6, IMPA1, INSIG1, INSIG2, JUND, KRT19, KRT23, LACTB2, LAMTOR3, LAP3, LAPTM4B, LDLR, LEPR, LEPROTL1, LITAF, LOX, LPIN2, LRP12, LY6E, LYVE1,
MAGEA3, MAGEA6, MAP1B, MAP1LC3B, MGLL, MPO, MS4A12, MSMO1, MT1E, MT1F, MT1G, MT1H, MT1M, MT2A, MTERF3, MUC16, MUC4, MXRA7, MYL12B, NBPF10, NCKAP1, NEU1, NNMT, NUPR1, OAT,
OLFML2A, OPTN, OSER1, OSMR, OXTR, PAIP1, PBLD, PCK1, PCOLCE2, PCSK6, PDCD4, PDGFD, PECR, PEG3, PHYH, PLAT, PLK2, PLTP, PPP1R3C, PRAF2, PRKX, PROM1, PTX3, QPRT, QSOX1,
RBL2, REEP1, RELN, RGL1, RGS2, RNASE1, RND3, RPA3, RPN2, RPS27L, RTN2, S100P, SC5D, SCAND1, SCARB2, SCD, SCML1, SDC4, SDCBP, SEC24A, SECTM1, SELENBP1, SELENOP, SERPINF1, SESN1,
SGCE, SKAP2, SLBP, SLC17A5, SLC22A4, SLC25A24, SLC26A3, SLC38A2, SLC4A4, SLC75A1, SMAD5, SMARCD3, SMPDL3A, SOD2, SPRY1, SQLE, SSR4, SST, STAT3, TCEAL9, TENT5A, TES, TEX30, TF, TFPI,
TFRC, THBS1, TIMM8B, TMEM41B, TMT1A, TNFRSF21, TNFSF10, TPP1, TRAM1, TRIB3, TSC22D1, TSC22D3, TSPAN13, TXNDC9, UFM1, UGT2B28, UQCRQ, VAT1, YWHAB, ZG16, ZNF468, ZNF706, ZNF91
